irinotecan
Homo sapiens, DSigDB

Evidence: expression signature from Connectivity Map microarrays

Down in MCF7 cells (1272):
KIN, BAMBI, GOLGA4, TMEM131, NBEA, NRCAM, CD2AP, UCK2, UBR5, CRLF3, ASPM, SPDL1, NCAPG2, ROCK1, ZNF148, AREL1, GOLPH3, WDR7, TRPS1, SETX, WWC1, APPBP2, RAPGEF6, RIF1, NCAPG,
NRP1, FCHSD2, BLTP1, NUP214, IFRD1, TJP2, MIS18BP1, RTF1, PDE4DIP, ANKRD11, SEH1L, PLSCR1, PTPN3, PHLPP2, USP6NL, SIK3, TCF20, HSPA8, SRGAP2D, NFATC1, ZZEF1, SETD2, NECAP1, ADNP, AMBRA1,
BBX, CNOT6, MBD5, STK4, ADD3, ANKHD1, LOC100996761, CEP135, PLCB4, ROCK2, CTNND2, MAST2, SPOP, KIF5B, USP32P2, ARHGAP29, AMIGO2, SH3BP4, TMEM165, ARHGEF7, PAIP1, CDYL, STX6, WDFY3, KIF20A,
PSMG1, TOPBP1, SIDT1, PBX1, TTLL4, CADM1, PHACTR2, DENND5A, NUP133, ANKHD1-EIF4EBP3, PARN, GMCL1, CDC7, POLQ, SLC25A12, BARD1, SSX2IP, MEF2A, NBN, TLE1, SOS2, ATG5, ARL8B, NBPF8, PPID,
JMJD6, FAIM, PPM1E, SRGAP2, DLC1, PRP4K, SPC25, TAF9, KIF2C, ZMYND8, UBE2K, SIPA1L1, EMG1, ST3GAL1, TACC1, PRDM10, HERC1, RBMS1, UBE2D2, STC2, UBE3A, CUX1, ZHX2, SPAG9, THOC2,
DTL, PJA2, PIK3R4, RSF1, SLC38A1, TDRD7, RANBP2, TRAF3, ITCH, TASP1, SACM1L, TROAP, GGA2, CHIC2, ELF2, WDR5B, POT1, TSEN2, SON, CEP170, MELK, DCUN1D1, MTF2, LRRC8D, TIA1,
CENPA, SHROOM2, OVOL2, HPCAL1, UVRAG, CNOT4, DIDO1, RBM12, WWC3, ABCG1, CUTC, HMBOX1, UPF2, CCDC91, PTCD3, CDK19, UBA6, GAB2, TARDBP, UCHL5, DENND4C, GMPS, MAP4K3, CIT, SHLD2,
TOGARAM1, DLGAP5, STRN3, ADNP2, PDCD10, USP46, TYW1, DENND1B, AKAP13, DYNC1LI1, PTPRK, BPTF, HIVEP1, NGLY1, MFHAS1, ADIPOR2, SLC6A14, SMAD2, YEATS4, ORC4, CEP350, NBPF9, PPP6R3, DLG5, KNTC1,
EPHA4, CCNH, HECTD4, DROSHA, ATF1, NBPF12, LMBRD1, AHI1, ARHGAP5, NOL11, DSCAM, TRAF5, PTENP1, RNF13, MLLT3, LARP7, XRCC4, ANKRD28, BET1, TTLL5, AGAP1, RPAP3, MPDZ, MNAT1, EIF5B,
PKN2, BICD1, KYNU, HDGFL3, ATRN, VAV3, KAZN, MCL1, BMAL1, BCAR3, PIK3R1, PUM1, TMEM268, USP10, NIPBL, PARG, ERCC6L, VIPAS39, ARHGAP32, RHOBTB3, WASHC4, SLK, USP6, SNW1, USP13,
UBR2, NRIP1, EFL1, TRAK2, CHORDC1, PLEKHA5, PLAA, CCNB1, GSK3B, KIF11, MYO10, SPTLC2, DNAJB6, PPP2R5A, PHF2, CSPP1, SNX24, SWAP70, PPFIA1, ZSCAN16, SPEN, ZBTB40, CAMSAP1, NOC3L, EPB41L4B,
ARHGEF11, ESRP1, TBC1D15, GRHL2, CDS2, TRIP12, GPSM2, TACC2, BUB3, PIAS1, FNDC3A, TRAPPC8, DIP2C, TMEM41B, LARP4B, SLC38A2, CUL3, STX7, GTF2E2, ZNF267, ZMIZ1, E2F5, RMND1, MCMBP, NUMB,
CLPX, SRP19, ACSL3, WNK1, XPO6, TTF2, ERBIN, PPWD1, INTS9, ARMH3, MARCHF7, QRSL1, KRABD4, MPPED2, ZC3H4, OXSR1, MRTFB, MAP4K5, RCOR1, RAD51C, MBNL1, MPRIP, CEP57, PMM2, KDM5B,
GPATCH8, CHST15, ARNT2, G3BP2, ZMYND11, SMCHD1, NUP210, CDK7, INTS13, ZNF292, ASF1A, NBPF7P, SHANK2, ORC2, CUL1, NUS1, DIPK1A, MAP7, INPP4B, FNBP1, FNBP1L, FBXW11, DDX3X, COPS2, MAN1A1,
USP1, DNAJA1, ZNF764, RAB2A, DOP1A, TMPO, POLD3, RHOT1, SHOC2, NUP155, UBA2, DCTN5, LOC100996724, ARID1A, SMC5, GRB10, TRIP4, PRMT3, PITPNB, SMC4, PHLPP1, RACGAP1, NCOA6, WWP2, PTPN4,
CAMSAP2, SEC24A, ARFGEF2, RAB1A, POLR3B, EYA2, MAP3K7, DMXL2, SNORD14C, MSH2, MCM10, TRMT61B, BRIP1, FERMT2, ATF7IP, DLG1, ZCCHC14, CENPN, MTR, ITSN1, PHTF1, DR1, KDM6A, BRCA1, TNKS2,
TCF7L2, USP9X, PPP2R2A, FUT9, SYTL2, NEK2, OSBPL8, TPR, ATXN2, GPHN, FANCL, IVNS1ABP, RAI14, CAAP1, PHF20, PTPN2, TAOK3, OSBPL10, TBL1X, PPP2R5C, ZC3H13, HSPA14, ARHGAP17, LRCH3, NAMPT,
CUL5, MAST4, MYB, ZNF165, EFNA5, RFC4, HIRA, TASOR, RARA, BANP, PPP2R1B, GPN2, MED13, SH3GLB1, PHF3, HK2, PARD3, PIK3C2A, MRPL39, ARIH1, PIK3CB, ZNF638, ZNF638-IT1, HSPE1-MOB4, KAT6B, DAAM1,
COG5, IQCB1, RBPJ, NFAT5, APBB2, PRKCI, ACVR1, MID2, SMAD1, TAB2, ATRX, ARFGEF1, OXR1, CLASP2, STARD13, MCM3AP, GREB1, SEL1L, NAT10, KIF1B, FMR1, ANKS1A, USP34, RBM39, USP47,
LYN, RAF1, TGFBRAP1, MYO1B, CDCA8, SHQ1, POLE2, INPP5A, GIN1, AVL9, VGLL4, RBM28, NUP160, TAF4, EP300, TDG, LIN7C, MARK3, PRKCH, H1-3, IRS1, SEC23IP, MECOM, KCTD3, ADCY9,
AKAP11, LHFPL2, CERT1, NR2F2, SLC16A7, INTS7, RALGAPB, YES1, SLC7A1, PRRC2C, USP8, JAK2, GNAQ, ORC3, TRAPPC10, NFATC3, WASF3, MFN1, ATR, STX18, SRSF10, MGA, SEMA3C, TANK, EEIG1,
MAP2K4, SOBP, PDZRN3, TFDP2, BAZ1B, LMAN2L, DCP2, RRP15, RAD50, EPS15L1, SAXO6, DHX15, CDC20, THBS1, CEP83, FAM168A, NFIB, SATB2, FARS2, AMMECR1, AFF1, MOSPD2, COBLL1, UBE2J1, PPM1B,
ADARB1, RET, PMS1, PDLIM5, ASXL1, RFC3, ADSS2, TJP1, NSD1, CNOT1, SLC25A32, SLCO3A1, ZMYM4, BRWD1, RFX7, CBLB, VRK2, TNPO1, SAP30, RFWD3, PLK1, INVS, SENP5, OPA1, FAM193A,
SPAST, CEP192, HNRNPD, BRINP3, ATXN1, EMC2, FAM13B, TMEM131L, ATP6V0A2, CRTC3, URI1, PBX3, FAT1, SNORD14D, SYT1, ATXN7, CHSY1, ZBED5, KIF4A, LRRFIP1, EHBP1, ABCE1, ABI1, RRM2, KIF2A,
CDCA3, STX12, NAA15, GPBP1L1, KDM3B, ASXL2, CCNA2, NEK7, FUT8, LRRFIP2, CREBBP, FOXJ3, NEMF, SNTB2, FAF1, ZNHIT6, ABCC1, WTAP, TESK2, CYREN, SMAD3, USP33, CDC73, TOR1AIP2, TULP4,
FBXL5, TPX2, ELF1, PKIA, STAG1, ZW10, SINHCAF, LBR, REV3L, RBM47, HJURP, RRAS2, RPRD2, SETD5, EXT1, NUSAP1, PPM1H, CARMIL1, ARHGAP12, PPP1R12B, SNX13, PNN, CAND1, SMURF2, MCM9,
MSH3, TTC27, DCUN1D4, CLIP1, ECT2, SS18, NBPF10, SRSF3, AGO3, DIAPH1, SCAF8, CDC40, RDX, STK10, NASP, ARMC9, HNRNPA0, IBTK, PPP3CB, ELP4, SNX4, RAB28, PEX3, TTC17, CENPF,
TIAM1, TUT7, CSTF1, NAA35, RGS17, ESR1, NEDD4L, ANKRD27, DEPDC1, SENP3, USP15, GABPB1, ANKMY2, SENP6, SETDB1, LARGE1, CREB1, MAX, NEDD4, EZH2, MEGF9, NDC80, EP400, PTPN13, WAPL,
EIF1AX, RBFOX2, SPIN1, RNF115, BCL2L13, ZNF207, ASAP2, RASA1, ALMS1, KCNK1, DSCC1, NUP153, ZMYM2, FIRRM, LRRC8B, ESPL1, XPO7, ZNF706, INPP5F, PUM3, PPP1R13B, CHEK1, ADCY1, STX3, MIR1178,
PIK3C3, PAFAH1B1, PIGC, ARHGAP11A, MSL2, USP7, HEATR1, JADE3, SULF1, UBAP2, STAU2, DNAJC1, EXOSC9, SNRNP40, BRD7, TUBD1, IQSEC1, CSNK2A1, SP3, PIK3R3, NBAS, HSPA4, RBBP8, KIF15, METTL1,
CYRIB, CSNK1G3, SPAG5, ANKRD17, ARHGAP35, TP53BP1, CDC42BPA, ZNF143, GIGYF2, INSR, CDK12, PRKACB, ZDHHC17, ATAD2, WDR26, OSBP, PWP1, SCAF11, RUNX1, PTPN12, PUDP, GCC2, CHD1, JMJD1C, MPHOSPH9,
KLHL20, MKI67, TRRAP, HOMER1, TGFBR2, GTF2H2, SFMBT1, CHD9, NGDN, CDC25C, SEC24B, FMC1-LUC7L2, MKLN1, MAP3K4, RFC1, RNF14, ACAP2, PAK2, TASOR2, SNAPC3, AP1G1, NFE2L2, CRY1, P2RY2, TFG,
PAPOLA, GALK2, PTEN, THADA, STAM2, PHACTR4, MAD1L1, ETNK1, PSEN1, MAPK6, DCK, POU2F1, ADGRL2, MED13L, SLC11A2, PIP4K2A, PSPC1, CCNB2, FBXO28, DNMBP, AKAP9, SAMD4A, UBE2B, WDHD1, STK24,
RAB9A, LGR4, SMURF1, AATF, NCK2, PTPRA, USP25, FNDC3B, AURKAP1, PTK2, GATA3, CUL2, ARFGAP3, NMD3, KRAS, TNS3, ATF2, KIF20B, ATP13A3, RBM7, CDK8, NSMCE4A, MED21, PANK2, GEMIN2,
SPECC1L, PCM1, CDK17, GBF1, WASF1, SHB, MBP, SYNJ2, TRAPPC12, LRRC1, BCR, ZNF248, SGMS1, JADE2, DDX10, CFLAR, FBXW2, SBNO1, HMG20A, MED8, KIF18A, SCFD1, IPO7, MLLT10, KDM5A,
MTDH, LARP1, UBE2G1, MREG, RBPMS, GPATCH2, NCAPH, GTSE1, MAGI1, LEPROTL1, GPRC5A, PSME4, MBNL2, NLK, TXNRD1, STK39, ADGRA3, MGAT5, FOXK2, NBPF15, ZFHX3, HELZ, BAZ2B, C1GALT1, TRIM33,
TBC1D9, TMOD3, PPP3CA, SSBP2, CDC27, CXCL12, TOP2A, SMIM8, CTPS1, CDK13, PDE8A, PAWR, U2SURP, STAM, ARHGEF9, IGF1R, HERC4, FRYL, ARID4B, EPS15, SPATS2, LTN1, UBL3, RABEP1, TRMT1L,
WASL, ECPAS, UTP18, CNOT9, TDP1, LARP4, JARID2, FNIP1, OSBPL2, NCK1, TAF1B, EIF3A, QKI, PHTF2, RPS6KA3, STK3, UBE3C, ZNF277, ZNF609, TRMT11, RXRA, KIDINS220, SUCO, PLCB1, RAPGEF2,
ENSA, SAP130, TTK, NSD2, TLK2, PPP2R5E, ENOX2, RASGRP1, PDS5A, TIAL1, BLM, RPS6KC1, NCOR1, GULP1, ANKRD12, BUB1B, CLOCK, TANC2, CNOT2, NPC1, MARCHF5, TCF12, CHAF1A, CAP2, PRR15L,
RABGAP1, NFYB, USP3, AOPEP, ZNF518A, ADGRG6, SH3BP5, KDM4B, CBFA2T3, KIAA0586, CCSER2, WASF2, CCNT2, EIF4E, WBP4, KIF23, BUB1, USP32, ZBTB10, ARID5B, PICALM, TNPO3, TFPI, REV1, PAGR1,
MSH6, NAIP, UBE4B, TBL1XR1, KPNA3, BTAF1, LGALS8, ZNF106, C2CD5, PIK3CA, TRIM44, USP24, CLCN3, INTS8, RREB1, FBXO11, DST, HNRNPDL, MTX2, MMP16, YAP1, AURKA, FIP1L1, CKAP5, PRC1,
CENPI, ARMC8, SLTM, MOB4, UGCG, KAT6A, MTREX, UTP20, ARFIP1, RB1CC1, WAC, POLR3C, DET1, LARS2, PPCDC, MED14, CLMN, ZFYVE16, B3GALNT1, CAPN7, TRIO, MARCHF6, ZNF410, MON2, SNX27,
SRPK2, OIP5, ZCCHC2, DCPH1, VANGL1, ISCA1, VPS13B, MTMR6, UIMC1, CENPE, MTSS1, MAD2L1, SUZ12, ARHGAP19, RNGTT, ZC3H14, OSBPL11, LSM14A, TRIM24, N4BP2L2, PKP4, FASTKD2, ARMCX5, WDR70, CLEC16A,
ANAPC10, MSL1, CA12, PGCKA1, NBPF14, POLA2, MIR1257, TLE3, KIF14, RAD51AP1, NCOA3, YLPM1, SUOX, SCAMP1, ZNF174, SYNCRIP, ZFAND3, RALGAPA1, PACSIN2, MAP3K5, TAF2, CDK5RAP2, MDN1, SMAGP, ATAD2B,
MACF1, EFNA4, FAM3C, CLASP1, MTUS1, PPP4R1, INTS3, SPRED2, BMPR1A, NFKB1, NBPF11, LUC7L2, MIR3658, RAB22A, ODR4, FOXO3, FOXN3, CHD7, HMMR, DNAJC6, LEMD3, UST, CAPRIN1, DICER1, CTBP2,
RYK, WWP1, EIF4EBP3, SCYL2, ECD, MAMLD1, RNF111, DEK, QRICH1, GTF2IRD1, TMA16, MEIS1, CLINT1, ZNF232, SLC4A7, SMC6, MED6, TLK1, RAB3GAP1, RBM25, ATP2B1, PIKFYVE, COX10, TMEM135, NF1,
ZZZ3, MYCBP2, DKFZP586I1420, ACTR6, APC, PHF21A, TECPR2, TEAD1, MAPK14, NIF3L1, NUS1P3, TIPIN, INTS6, KIAA0232, TEX10, NUP98, CAB39, XPO1, RAD17, RMND5B, PDS5B, WDR44, DOCK9, SMC3, PHIP,
SEC24D, RAD54B, CTCF, WWTR1, RBM26, SVIL, ORC5, PPP1R12A, STAG2, SLC35F6, TEX2, LMNB1, GDI2, MED27, BAZ1A, PBRM1, CHUK, MAN1A2, DMXL1, NOTCH2, ARNT, LRP8, RAB3GAP2, VPS54, TUBGCP3,
CSNK1A1, ACKR3, KRIT1, NUP205, AQR, ANK3, SPDEF, NEK4, RNF216, LOC100506403, FOXO3B, LOC100505991, FUBP1, ZNF107, PDHX, SLC25A13, PITPNC1, PSRC1, OSBPL9, PRIM1, MRPS31, CDK1, EPS8, PRDM2, ZNF75D,
FXR1, TBC1D30, CHCHD3, BRCA2, UBE2H, CREB3L2, PEX2, TPTE, DOP1B, STIL, GHR, SOS1, HERC2, PEX14, EXOC2, NCOA2, RAB14, MET, NFYC, KIF16B, TBC1D12, GOLGB1, RANBP9, USP16, DYRK1A,
GTF2F2, LIMS1, BMPR2, GSE1, TMCC1, KPNA1, MED4, CRYBG1, GAPVD1, AGFG1, PUM2, USP12, CBFB, SUPT20H, RCL1, ITSN2, DLG3, NCAPD3, YTHDC2, NCOA1, CD58

Up in MCF7 cells (671):
ABCB6, ABCF2, ABHD14A, ABHD4, ACAA1, ACTA2, ADM, ADO, ADRA2C, AEN, AHNAK2, AK1, AKAP17A, AKAP8, AKAP8L, AKIP1, ALDH1A3, ALDOC, AMACR, AMH, AMOTL2, AMPD2, ANKEF1, ANKRA2, ANKRD10,
ANKRD13C-DT, AOC3, AP3M2, AP3S2, AP5Z1, APBA3, APLP1, AQP3, ARC, ARFGAP1, ARPIN-AP3S2, ASB1, ASPHD1, ASTE1, ATF3, ATF5, ATG12, ATG2A, ATP13A1, ATP5F1C, ATP6V1G2-DDX39B, AVPI1, B3GAT3, B3GNT2, BACE1,
BAX, BBC3, BBS1, BCCIP, BCL10, BCL7A, BEX4, BHLHE40, BLNK, BLOC1S1-RDH5, BRPF1, BTG1, BTG2, C11orf68, C1orf115, C1orf216, C1orf50, C1QTNF3, C1QTNF3-AMACR, C2CD2L, C5AR1, CABYR, CALML4, CCDC71, CCDC88C,
CCN1, CCNL2, CCS, CCZ1B, CD2BP2, CD320, CD59, CDK10, CDK5RAP3, CDKL3, CDKN1A, CEACAM6, CEBPD, CECR7, CEL, CENPT, CEP170B, CERS1, CES2, CFD, CHAC1, CHCHD7, CHKB, CHKB-CPT1B, CIAO1,
CKB, CLBA1, CLDN15, CLDN4, CLDN9, CLK1, CLK4, CLN8, CLP1, COL7A1, COQ6, COQ8A, CPT1B, CRELD2, CRISPLD2, CRY2, CSRNP2, CTC-338M12.4, CTSK, CTSL, CTSV, CTTN, CYP27B1, DCLRE1B, DCUN1D2,
DDIT3, DDIT4, DDN, DDX39B, DDX52, DECR2, DGAT1, DGCR8, DHRS1, DHRS4, DHRS4L2, DIDO1, DIS3, DLX2, DMPK, DMWD, DNAJB2, DND1, DOHH, DUSP1, DUSP14, DUSP3, DUSP8, ECHDC3, ECM1,
EED, EEF1AKMT3, EFNA3, EGFL8, EGR1, EI24, EIF2S1, EIF4B, EIF5, ELMO3, ELOB, EMP3, ENC1, ENDOG, ENGASE, ENTR1, EPHA2, EPHB3, EPPK1, EPS8L1, EPS8L2, ERCC4, ETS2, EXOSC2, FADS3,
FAM193B, FAM53C, FBXL18, FBXL6, FBXL8, FBXO9, FBXW7, FCER1G, FDXR, FER1L4, FGFR3, FLCN, FLJ42627, FOSL1, FSCN1, FSTL3, FUT1, FXYD3, GAA, GABBR2, GABPB1-IT1, GADD45A, GADD45B, GADD45G, GAL,
GAMT, GAS6, GCC1, GDF1, GDF15, GEMIN4, GGA2, GINS4, GLS2, GM2A, GPR87, GPX3, GRIN2C, GRPEL1, GTPBP3, GTPBP4, GUCA1B, H2AC18, H2AC19, H2AJ, H2BC21, H3-3A, H3-3B, H3C1, H3C10,
H3C11, H3C12, H3C2, H3C3, H3C4, H3C6, H3C7, H3C8, HBA1, HBA2, HBEGF, HBS1L, HEXIM1, HIC2, HLA-E, HMOX1, HNRNPA1, HNRNPL, HOXA5, HOXB7, HOXC13, HPN, HPS1, HPX, HRAS,
HSBP1, HSD17B7, HSPA2, HSPG2, HTRA1, ID2, ID3, IDH2, IER2, IER5, IFIT5, IFNGR1, IFT22, IFT27, IGFBP3, IL11RA, IL17RA, INKA2, INPP1, INPP5E, INTS15, INTS5, IP6K2, IRF1, IRF7,
IRGQ, ISG15, ISG20, ISYNA1, ITGA3, JAG1, JMJD6, JPT2, JUN, JUNB, KANK3, KCNG1, KCNN4, KCTD13, KDM6B, KHNYN, KIAA0513, KLF11, KLF4, KLHL21, LAT, LDB1, LEFTY1, LGALS3BP, LGALS8,
LGMN, LHX6, LIF, LIMK2, LINC00921, LINS1, LMNA, LOC100129924, LOC100294145, LOC100506282, LOC100506603, LOC100652930, LOC100996792, LOC157562, LOC642533, LOXL1, LRCH4, LRRC14, LRRC23, LRRC37A3, LRRC8E, LSS, LTB4R, LY6D, LYPD3,
LYRM9, LZTS3, MAFB, MAFG, MAN2A2, MAN2C1, MAP1S, MAP2K3, MAPKAPK5-AS1, MAPKBP1, MAST3, MDH2, MDM2, MED18, MED6, METTL2B, METTL3, MIA-RAB4B, MID1IP1, MIEF1, MIR1306, MIR22, MIR22HG, MIR3190, MIR3191,
MIR4321, MIR4738, MIR4800, MKNK2, MLLT11, MMP9, MNT, MPP3, MR1, MRC2, MRPS12, MRPS14, MSANTD2, MSH5, MSH5-SAPCD1, MSMO1, MSX1, MSX2, MT1F, MT1P3, MT1X, MVD, MVP, MXD4, MZF1,
N4BP2L1, NAAA, NACA, NALF2, NAT9, NES, NFKBIA, NFYA, NGDN, NHLH1, NHLH2, NISCH, NKX3-1, NMB, NOAZFP, NOTCH1, NPEPL1, NR1D1, NR4A1, NSUN5, NSUN5P1, NSUN5P2, NUAK2, NUP88, NUPR1,
NXF1, NYNRIN, OGFOD2, OPN3, ORAI3, OSGIN1, OVGP1, P2RX5, P2RY11, PA2G4, PABPN1, PADI2, PAIP2B, PAQR6, PARD6B, PCGF1, PCSK1N, PCYOX1L, PDCD6, PDE4A, PDGFA, PEA15, PER1, PFDN4, PFKFB2,
PGF, PHLDA3, PHYH, PIDD1, PIGZ, PIM2, PITPNM1, PJA1, PLAU, PLCXD1, PLEKHF1, PLK3, PLPBP, PLXNA3, PLXNB3, PMAIP1, POGLUT1, POLR1B, POLR1C, POMZP3, PPAN-P2RY11, PPM1F, PPP1R15A, PPP2R1B, PPP4R3A,
PPT2, PPT2-EGFL8, PRDX2, PRICKLE3, PRKAB1, PRKAB2, PRMT2IP, PRNP, PROCR, PRODH, PRP4K, PRSS22, PSMD11, PTAFR, PTMAP1, PUS3, RAB22A, RAB4B, RABEP2, RABL2A, RABL2B, RACK1, RALGDS, RAP2B, RASA4,
RASA4B, RBM3, RBM38, RBM48, RBM8A, RDH5, RER1, RETSAT, RFNG, RGS16, RGS2, RHBDL1, RIPK4, RNASEH1, RNF113A, RNF19B, RPL13P5, RPL17, RPL17-C18orf32, RPL23, RPL31, RPS20, RPS28, RPUSD2, RRAGC,
RSL1D1, RSRP1, S100A2, SAC3D1, SAP18, SAPCD1, SAT1, SBF1, SCARNA16, SCO2, SDC1, SEMA3B, SEMA3G, SERPINB5, SERPINF1, SESN1, SETD6, SETMAR, SF1, SF3B3, SFN, SFPQ, SGK1, SH3BP2, SIK1,
SKIL, SLC22A17, SLC2A8, SLC30A1, SLC48A1, SLC52A1, SLC61A1, SLC6A10P, SLC6A8, SLX1A-SULT1A3, SLX1B-SULT1A4, SMG8, SMIM7, SMTN, SNAI2, SNAPC4, SNHG20, SNHG3, SNORA21, SNORA73A, SNORD54, SNORD58A, SNORD58B, SNORD58C, SNORD84,
SNORD95, SNORD96A, SOCS1, SOX3, SOX9, SPATA2, SPATA20, SPHK1, SPPL2B, SPTSSA, SRF, SRP19, SRR, SRSF7, STAG3L1, STEAP3, STX16-NPEPL1, SULT1A3, SULT1A4, SURF1, SYNM, TAF9B, TAP1, TARDBP, TBCC,
TBL2, TENT5A, TESMIN, TGFB3, TGFBI, THAP10, THBD, THOC6, THRA, TIMM22, TIMM44, TIMM50, TJAP1, TMC6, TMEM134, TMEM177, TMEM183A, TMEM183BP, TMEM222, TMEM80, TMEM97, TNFAIP1, TNFSF9, TNK1, TNXA,
TNXB, TOB2, TP53I3, TP53TG1, TPMT, TPP1, TRA2A, TRAF4, TRAPPC6A, TREX1, TRIAP1, TRIB1, TRIM27, TSC22D1, TSPYL2, TTC38, TUBA4A, TUBB2A, TUBB2B, TUSC2, TWNK, TXNIP, UAP1L1, UCN, ULBP2,
UNKL, UQCRB, UROS, UTP25, VAMP2, VAMP5, VEGFA, WDR91, WRAP73, XPC, XRCC3, YJU2B, YRDC, ZBTB1, ZBTB43, ZBTB48, ZBTB7A, ZDHHC11, ZDHHC11B, ZFTA, ZFTRAF1, ZKSCAN1, ZMAT3, ZNF12, ZNF202,
ZNF219, ZNF23, ZNF24, ZNF263, ZNF276, ZNF3, ZNF324, ZNF337, ZNF408, ZNF468, ZNF500, ZNF574, ZNF580, ZNF669, ZNF750, ZNF79, ZNF862, ZP3, ZRSR2P1, ZSCAN32, ZSWIM8-AS1

Down in PC3 cells (998):
AATF, ABCC1, ABI1, ABI3BP, ABL1, ACAP2, ACSL3, ACVR1, ADNP, ADNP2, ADORA2B, ADSS2, AFF1, AFTPH, AGAP1, AGFG1, AHCTF1, AHI1, AKAP13, AKAP9, ALMS1, AMMECR1, AMPD3, ANAPC10, ANK3,
ANKHD1, ANKHD1-EIF4EBP3, ANKMY2, ANKRD11, ANKRD12, ANKRD17, ANKRD27, ANKRD28, ANKS1A, AP1G1, APAF1, APBB2, APC, APPBP2, AQR, ARFGEF1, ARFGEF2, ARFIP1, ARHGAP12, ARHGAP17, ARHGAP29, ARHGAP32, ARHGAP5, ARHGEF7, ARID1A,
ARID4B, ARIH1, ARMC9, ARMCX5, ARSJ, ASAP1, ASAP1-IT1, ASAP2, ASCC1, ASPH, ASPM, ASXL1, ASXL2, ATAD2, ATF1, ATF2, ATF7IP, ATG5, ATP13A3, ATP2B1, ATR, ATRN, ATRX, ATXN1, ATXN2,
AURKA, AURKAP1, AVL9, B4GALT5, BANP, BARD1, BAZ1A, BAZ2B, BBX, BCAR3, BCL2L1, BCL7A, BET1, BICD2, BLM, BMPR1A, BMPR2, BNC2, BPTF, BRCA1, BRD4, BRD7, BTAF1, BTN2A2, BUB1,
BUB1B, BUB3, C1GALT1, C2CD2, C2CD3, C2CD5, CAAP1, CAB39, CAMSAP2, CAND1, CAPN7, CARMIL1, CASD1, CBFA2T2, CBFB, CBLB, CCDC15, CCNA2, CCNB2, CCNH, CD2AP, CD44, CD55, CD58, CDC14B,
CDC25C, CDC27, CDC40, CDC73, CDCA3, CDH11, CDK12, CDK13, CDK14, CDK17, CDK8, CDS2, CDYL, CELF1, CENPA, CENPC, CENPE, CENPF, CENPI, CEP170, CEP192, CEP350, CEP57, CEP83, CERT1,
CHAF1A, CHD1, CHD9, CHIC2, CHORDC1, CHRM3, CHST15, CHUK, CILK1, CKAP5, CLASP1, CLASP2, CLINT1, CLIP1, CLIP2, CLOCK, CLPX, CNOT2, CNOT4, COL13A1, COL5A2, COX10, CREB1, CREB3L2, CREBBP,
CRTC3, CRY1, CRYBG1, CRYBG3, CSNK1A1, CSNK1D, CSNK1G3, CSNK2A1, CSPP1, CSTF1, CTBP2, CTCF, CTPS1, CUL1, CUL2, CUL3, CUL5, CUTC, CUX1, CXADR, CYREN, CYRIB, DAB2, DCLRE1C, DCUN1D1,
DCUN1D4, DDX10, DDX18, DDX42, DENND1B, DENND5B, DGKD, DHX32, DIDO1, DKFZP586I1420, DLG1, DLG5, DLGAP4, DLGAP5, DMXL2, DNAJB6, DNMBP, DOCK10, DOCK4, DOCK9, DR1, DROSHA, DST, DTL, DUSP11,
DUSP4, DUSP5, DYNC1LI1, DYRK1A, ECD, ECPAS, ECT2, EFL1, EGFR, EHBP1, EHD4, EIF2AK3, EIF4E, ELF1, ELF2, ELP4, EMC2, ENOX2, ENSA, EP400, EPB41L4B, EPHA2, EPN2, EPN2-IT1, EPS15,
EPS15L1, EPS8, ERBIN, ERC1, ERCC6, ESRP1, EXOC2, EXPH5, EXT1, EZH2, FAF1, FAF2, FAM13A, FAM168A, FAM193A, FANCL, FARS2, FASTKD2, FBXL5, FBXO11, FBXO28, FBXW11, FCHSD2, FERMT2, FERRY3,
FHOD3, FIP1L1, FMC1-LUC7L2, FMR1, FNBP1L, FNDC3A, FNDC3B, FNIP1, FOSL1, FOXJ3, FOXK2, FRYL, FST, FUT8, FXR1, FYN, GABPB1, GALNT3, GAPVD1, GCC2, GIGYF2, GLI3, GMPS, GOLGA4, GOLGB1,
GOLPH3, GOLPH3L, GPATCH2, GPATCH8, GPBP1L1, GPHN, GPN2, GPSM2, GRAMD1B, GRAMD2B, GRB10, GRHL2, GRPR, GSE1, GSK3B, GTF2E2, GTF2F2, GTF2IRD1, GUSBP3, GUSBP9, H1-3, H1-4, HAS2, HECTD4, HELZ,
HERC1, HERC4, HILPDA, HIPK2, HIRA, HIVEP2, HJURP, HK2, HMBOX1, HMG20A, HMGA2, HMMR, HNRNPDL, HOMER1, HS3ST3A1, HSPE1-MOB4, IBTK, IFRD1, IGF2BP2, IGF2BP3, INPP5A, INPP5F, INSIG2, INSR, INTS6,
INTS7, INTS9, IPO7, IQCB1, IQCJ-SCHIP1, IRF2, IRS1, ITCH, ITGA2, ITPKB, ITPR1, ITSN1, ITSN2, JADE2, JADE3, JARID2, JMJD1C, JMJD4, KANK1, KAT6A, KAT6B, KCNK1, KDM3A, KDM3B, KDM4B,
KDM5A, KDM5B, KDM6A, KHDRBS3, KIAA0586, KIF11, KIF14, KIF15, KIF16B, KIF18A, KIF1B, KIF20B, KIF23, KIF2A, KIF2C, KIF4A, KLHL2, KLHL20, KLHL9, KMT2A, KNTC1, KPNA1, KPNA3, KRABD4, KRIT1,
LAMB1, LARP4, LARP4B, LARS2, LBR, LGR4, LHFPL2, LMNB1, LOC100272216, LOC100653061, LOC613037, LOC79999, LPAR1, LPIN2, LRCH3, LRP12, LRP8, LRRC1, LRRC8B, LRRC8D, LRRFIP2, LSM6, LTN1, LUC7L2, LUZP1,
MACF1, MAD1L1, MALT1, MAN2A1, MAP2K4, MAP2K6, MAP3K4, MAP4K3, MAP4K5, MAP7, MAPK14, MARCHF6, MARCHF7, MARK3, MAST4, MAX, MBNL2, MBP, MDN1, MECOM, MED13, MED13L, MED14, MED20, MED27,
MED4, MED6, MED8, MEF2A, MEF2C, MEGF9, MEIS2, MELK, METTL8, MGA, MGAT5, MID1, MIR1257, MIR3658, MIS18BP1, MKI67, MKLN1, MLPH, MNAT1, MOB4, MON2, MOSPD2, MRPS30, MRPS31, MRPS35,
MRTFB, MSH2, MSL2, MTCL1, MTDH, MTF2, MTFR1, MTMR3, MTREX, MTUS1, MTX2, MYCBP2, MYO10, MYOF, N4BP1, N4BP2L2, NAA15, NAA40, NARS2, NASP, NAT10, NAV2, NBEA, NBN, NCAPG,
NCAPH, NCK1, NCOA1, NCOA2, NCOA3, NCOA6, NCOR1, NDC80, NECAP1, NEDD4L, NEK1, NEK4, NEK7, NF1, NFAT5, NFATC3, NFE2L2, NFIB, NFKB1, NFYA, NFYC, NIPBL, NOC3L, NOTCH2NLA, NPAS2,
NPAT, NPC1, NPIPB11, NPIPB3, NPIPB4, NPIPB5, NR2C2, NR3C1, NR3C2, NRF1, NRIP1, NRP1, NSD1, NSMCE4A, NUAK1, NUMB, NUP153, NUP160, NUP214, NUP98, NVL, ORC2, ORC4, ORC5, OSBPL10,
OSBPL3, OSBPL9, OTULINL, OVOL2, OXSR1, P2RY2, PACSIN2, PAFAH1B1, PAIP1, PALM2AKAP2, PALS1, PALS2, PANK2, PANX1, PARD3, PARG, PARN, PAWR, PBRM1, PBX1, PBX3, PCM1, PCNX1, PCNX4, PDCD10,
PDCD11, PDE1C, PDE8A, PDGFC, PDGFRA, PDHX, PDS5A, PDS5B, PEX14, PEX2, PEX3, PHF20, PHF21A, PHF3, PHIP, PHLDA1, PHLPP1, PIAS1, PICALM, PIK3C3, PIK3CA, PIK3CB, PIK3R3, PIK3R4, PIKFYVE,
PITPNB, PKN2, PLAA, PLAU, PLCE1, PLCL2, PLEKHA5, PLPP3, PLSCR1, PMM2, PMS1, PNN, POLA2, POLD3, POLQ, POLR3B, POLR3C, POT1, POU2F1, PPARD, PPARG, PPCDC, PPFIA1, PPFIBP1, PPM1B,
PPP1R12A, PPP2R1B, PPP2R2A, PPP2R3A, PPP2R5C, PPP2R5E, PPP3CA, PPP6R3, PPWD1, PRDM2, PRKCH, PRKCZ, PRKD3, PRP4K, PRRC2C, PRRG1, PSD3, PSEN1, PSME4, PSRC1, PTHLH, PTK2, PTPN1, PTPN12, PTPN4,
PTPRA, PTPRK, PUDP, PUM1, PUM2, PUM3, PWP2, QKI, RAB22A, RAB3GAP1, RAB3GAP2, RABGAP1, RAD51AP1, RAD54B, RAD54L2, RAI14, RALGAPA1, RALGAPB, RANBP2, RANBP9, RAPGEF2, RAPGEF6, RASA1, RBM10, RBM25,
RBM28, RBM39, RBM47, RBMS1, RBPJ, RBPMS, RCL1, RCOR1, REV1, REV3L, RFC1, RFC3, RGPD3, RGPD4, RGPD5, RGPD6, RGPD8, RHOT1, RIF1, RIN2, RLF, RNF111, RNF115, RNF13, RNF144A,
RNF216, RNF24, RNGTT, ROCK1, ROCK2, ROR1, RPAP3, RPRD2, RPS6KA3, RPS6KA5, RPS6KC1, RRAS2, RREB1, RSF1, RUFY2, RUFY3, RYK, SAMD4A, SAP130, SAP30, SASH1, SAV1, SCAF11, SCAF8, SCHIP1,
SEC14L1, SEC23IP, SEC24B, SEMA3A, SENP6, SETD2, SETD5, SETX, SFMBT1, SFSWAP, SGCE, SGMS1, SH3BP5, SH3TC2, SHB, SHLD2, SHOC2, SHQ1, SIK3, SIM2, SINHCAF, SIPA1L1, SLC11A2, SLC16A7, SLC20A1,
SLC25A12, SLC25A13, SLC25A32, SLC35F6, SLC37A1, SLC4A7, SLK, SMAD1, SMAD3, SMAD6, SMAGP, SMARCA5, SMC3, SMC5, SMC6, SMCHD1, SMCO4, SMURF1, SMURF2, SNAPC3, SND1-IT1, SNW1, SNX13, SNX27, SNX4,
SOCS5, SON, SOS1, SOS2, SP100, SP3, SPAG9, SPAST, SPATS2, SPC25, SPECC1L, SPEN, SPIN1, SPOP, SPRED2, SPRY1, SPRY4, SPTLC2, SRGAP2, SRGAP2D, SRP19, SRPK2, SRSF3, SS18, ST3GAL1,
ST3GAL6, STAG1, STAG2, STAM, STARD13, STK17A, STK24, STK3, STK38L, STK39, STRN3, STX12, STX18, STX6, STX7, SUCO, SUOX, SUPT20H, SUZ12, SUZ12P1, SVIL, SWAP70, SYNCRIP, SYNJ1, SYNJ2,
SYNRG, TAB2, TACC1, TACC2, TAF11, TAF1B, TAF4, TAF9, TANC2, TAOK3, TASOR2, TBC1D15, TBC1D31, TBC1D4, TBC1D8, TBC1D9, TBL1X, TCF12, TCF20, TCF4, TCF7L2, TDP1, TEAD1, TEAD4, TECPR2,
TENM4, TEX10, TFB1M, TFDP2, TFG, TGFA, TGFB2, TGFBR2, TGFBRAP1, THADA, TIAM1, TJP1, TJP2, TLE1, TLK1, TLK2, TMEM135, TMEM165, TMEM87A, TMPO, TNFRSF21, TNKS2, TNPO3, TNS3, TOP1,
TOP2A, TOPBP1, TP53BP1, TPST1, TPX2, TRAM2, TRAPPC12, TRAPPC8, TRIM2, TRIM24, TRIM33, TRIM37, TRIM44, TRIO, TRIP4, TRMT11, TRMT61B, TRRAP, TSEN2, TSPAN5, TTC17, TTC27, TTC28, TTK, TTLL7,
TUBGCP3, TUT4, TUT7, TXNRD1, TYW1, UBAP2, UBE2B, UBE2G1, UBE2H, UBE2K, UBE2W, UBE3A, UBE4B, UBR2, UBR5, UCK2, UIMC1, UPF2, USP10, USP12, USP15, USP24, USP3, USP33, USP34,
USP46, USP47, UTP18, UVRAG, VANGL1, VAPB, VEGFC, VIPAS39, VPS54, VRK1, VRK2, WAC, WAPL, WARS2, WASF2, WASHC4, WASL, WDFY3, WDHD1, WDR26, WDR44, WDR59, WDR5B, WDR7, WDR70,
WNK1, WRN, WTAP, WWC1, WWP1, WWTR1, XK, YAP1, YEATS2, YLPM1, ZBTB40, ZC2HC1A, ZC3H13, ZC3H14, ZC3H4, ZCCHC14, ZCCHC2, ZDHHC17, ZEB1, ZFHX3, ZFHX4, ZFYVE26, ZGPAT, ZHX2, ZMIZ1,
ZMYM2, ZMYM4, ZMYND8, ZNF148, ZNF207, ZNF217, ZNF248, ZNF26, ZNF277, ZNF292, ZNF365, ZNF45, ZNF451, ZNF544, ZNF586, ZNF587B, ZNF609, ZNF638, ZNF638-IT1, ZNF706, ZNHIT6, ZZEF1, ZZZ3

Up in PC3 cells (501):
AAR2, ABCF2, ACAD8, ADAMTS1, ADM, ADO, ADPRM, AKAP17A, AKAP8, ALDH4A1, ALDOC, AMACR, ANGPTL4, ANKEF1, ANKRA2, ANKRD10, ANKRD49, ASNS, ASTE1, ATF3, ATF5, ATG12, ATMIN, ATOSB, ATP5F1C,
ATP6V1G2-DDX39B, AVPI1, B3GAT3, BAG5, BAMBI, BCL6, BGLAP, BMP4, BRD2, BRF2, BTBD18, C11orf68, C1orf115, C1orf116, C1orf216, C1QTNF3, C1QTNF3-AMACR, C21orf91, C6orf120, CAMLG, CARD8, CBX4, CCN2, CCN3, CCNE2,
CD24, CD2BP2, CD83, CDC37L1, CDC42EP3, CDKL3, CDKN1A, CDKN1C, CDKN2B, CEBPB, CECR7, CEL, CEP68, CHAC1, CHCHD7, CHMP1B, CITED2, CLBA1, CLDN15, CLK1, CLK4, CLN8, CLP1, COA7, COX20,
COX4I1, CSAD, CSRNP2, CTC-338M12.4, CXCL2, CXCL6, CXCR4, CYP1B1, DCAF15, DCLRE1B, DCXR, DDIT3, DDIT4, DDX39B, DECR2, DGAT1, DIDO1, DIO3, DIS3, DLX2, DMPK, DNAJB1, DNAJB4, DNAJB9, DNASE2,
DPH3P1, DUSP1, DUSP14, DUSP3, DYRK3, EEF1AKMT3, EFNA1, EFNA3, EIF4B, EIF5, ELF3, ELOB, EMC3, EN2, ENC1, ENDOG, ENGASE, ENTR1, EPPK1, ETS2, EXTL2, FAM47E, FAM47E-STBD1, FAM53C, FASN,
FASTKD5, FBXL12, FBXL15, FDXR, FGFBP1, FICD, FLCN, FLRT3, FOS, FOXC1, FRAT2, FSTL3, FZD5, FZD7, GAA, GADD45A, GADD45B, GAL, GATAD1, GCC1, GEM, GEMIN4, GGCX, GLE1, GPER1,
GSPT2, GTF2H2B, H2AC18, H2AC19, H2AC25, H2AC4, H2AC8, H2AJ, H2AX, H2BC10, H2BC21, H2BC4, H2BC5, H2BC6, H2BC7, H2BC8, H3-3A, H3-3B, H3C1, H3C10, H3C11, H3C12, H3C2, H3C3, H3C4,
H3C6, H3C7, H3C8, HBEGF, HERPUD1, HEXIM1, HHEX, HIC2, HINFP, HLA-E, HMGCL, HMGCS1, HMOX1, HNRNPA1, HNRNPH2, HOXA4, HOXB5, HOXC6, HSPA1A, HSPA1B, HSPA2, ID2, ID2B, IDI1, IER5,
IFI30, IFNGR1, IFT22, IFT27, IGFBP3, IL11, ING1, INSIG1, INTS15, IP6K2, IRF7, IRGQ, IRS2, ISL1, JMJD6, JRK, JUN, JUNB, JUND, KCNJ2, KCTD12, KCTD13, KDM6B, KHNYN, KLC2,
KLF11, KLF4, KLHL21, LARP6, LEFTY1, LGALS8, LHX2, LHX6, LIG4, LINC00921, LIPT1, LOC100129518, LOC155060, LOC157562, LPAR6, LRRC14, LRRC8E, LZTS3, MAFF, MAFG, MAP1LC3B, MAP1S, MAPKAPK5-AS1, MCOLN1, MED18,
MEPCE, METTL3, MICA, MICB, MID1IP1, MIEF1, MIR4738, MIS12, MNT, MOAP1, MPP3, MPPE1, MSMO1, MSX1, MSX2, MT1X, MZF1, NACA, NAP1L2, NAP1L3, NAT1, NCALD, NES, NEU1, NFIL3,
NFKBIA, NGLY1, NIP7, NKX3-1, NMB, NOAZFP, NR1D1, NR4A2, NSMF, NSUN5P1, NSUN5P2, NUP42, NUPR1, NXF1, NXT2, OGFOD2, OR2A20P, OR2A9P, OSR2, OVGP1, OXLD1, OXSM, PA2G4, PABPN1, PAQR6,
PCGF1, PCK2, PCYOX1L, PDCD6, PDP1, PEG10, PER1, PFKFB2, PIGL, PIK3R2, PIM2, PLAGL2, PLCD1, PLEKHO1, PLEKHO2, PLPBP, PMAIP1, PMF1-BGLAP, POGLUT1, POLG2, POLR1B, POMZP3, PPFIA3, PPP1R15A, PPP2R1B,
PRDM2, PRDX2, PRKAB2, PRMT2, PRP4K, PSMC3IP, PSMD11, PSPN, PUS1, PUS3, RABL2A, RABL2B, RACK1, RASSF1, RBM3, RBM48, RBM8A, RDH11, RER1, RFPL3S, RHOB, RNASEH1, RND1, RNF103, RNF113A,
RNF44, RPL17, RPL17-C18orf32, RPL23, RPL28, RPL31, RPL36A-HNRNPH2, RPS28, RPUSD2, RSL1D1, RSRP1, SALL2, SAP18, SAT1, SBF1, SCD, SCG5, SCO2, SETD6, SETMAR, SF1, SF3B3, SFN, SFPQ, SGK1,
SIRT1, SIRT4, SIRT7, SIX2, SLC19A2, SLC25A1, SLC30A1, SLC38A7, SLC61A1, SLC6A10P, SLC6A8, SLX1A-SULT1A3, SLX1B-SULT1A4, SMG8, SMIM7, SNHG3, SNIP1, SNN, SNORA21, SNORA73A, SNORD58A, SNORD58B, SNORD58C, SNORD84, SNORD95,
SNORD96A, SOCS1, SOD2, SOWAHC, SPEG, SPTSSA, SQLE, SQSTM1, SRSF7, STBD1, STC2, SULT1A3, SULT1A4, TACSTD2, TAF1D, TARDBP, TBC1D17, TBCC, TBL2, TCEA2, TCFL5, TENT5A, TESMIN, THAP1, THAP10,
THAP3, THG1L, THOC6, THRA, TIMM22, TIMM50, TMEM158, TMEM177, TMEM222, TMEM254, TMEM97, TNFAIP3, TNFSF9, TOB1, TOB2, TOR1B, TPBG, TPP1, TREX1, TRIM21, TRIM27, TRIM68, TSC22D3, TSPYL2, TUBB2A,
TUBB2B, TWNK, UBE2I, UCN, ULBP2, UNKL, UPF3A, UQCRB, USP21, USPL1, UTP25, VCPIP1, WDR73, YPEL5, YRDC, ZBTB1, ZBTB18, ZBTB43, ZBTB6, ZFP36, ZFP36L1, ZFP36L2, ZFTA, ZFTRAF1, ZNF137P,
ZNF202, ZNF211, ZNF24, ZNF263, ZNF264, ZNF3, ZNF304, ZNF324, ZNF329, ZNF34, ZNF35, ZNF354A, ZNF408, ZNF419, ZNF426, ZNF432, ZNF468, ZNF500, ZNF574, ZNF576, ZNF580, ZNF669, ZNF862, ZP3, ZSCAN9,
ZSWIM8-AS1
